Organism: Homo sapiens
Source: Harmonizome dataset Tahoe Therapeutics Tahoe 100M Perturbation Atlas
Set type: drug perturbation
Association: gene-drug perturbation associations by differential expression of gene following drug perturbation
Measurement: gene expression by RNA-seq

Increased expression (100):
- AREG (amphiregulin)
- EEF2 (eukaryotic translation elongation factor 2)
- ERRFI1 (ERBB receptor feedback inhibitor 1)
- ANXA1 (annexin A1)
- SLC2A3 (solute carrier family 2 member 3)
- ITGB1 (integrin subunit beta 1)
- PABPC1 (poly(A) binding protein cytoplasmic 1)
- TAF15 (TATA-box binding protein associated factor 15)
- HSPA9 (heat shock protein family A (Hsp70) member 9)
- ADAM17 (ADAM metallopeptidase domain 17)
- HNRNPA1 (heterogeneous nuclear ribonucleoprotein A1)
- NCAPD2 (non-SMC condensin I complex subunit D2)
- RPL3 (ribosomal protein L3)
- HSP90AB1 (heat shock protein 90 alpha family class B member 1)
- TXNRD1 (thioredoxin reductase 1)
- HUWE1 (HECT, UBA and WWE domain containing E3 ubiquitin protein ligase 1)
- CSNK1A1 (casein kinase 1 alpha 1)
- HNRNPH1 (heterogeneous nuclear ribonucleoprotein H1)
- SCD (stearoyl-CoA desaturase)
- UAP1 (UDP-N-acetylglucosamine pyrophosphorylase 1)
- ARID1A (AT-rich interaction domain 1A)
- TPM3 (tropomyosin 3)
- CAMTA1 (calmodulin binding transcription activator 1)
- SREBF2 (sterol regulatory element binding transcription factor 2)
- KMT2D (lysine methyltransferase 2D)
- WNK1 (WNK lysine deficient protein kinase 1)
- PDK4 (pyruvate dehydrogenase kinase 4)
- EIF4B (eukaryotic translation initiation factor 4B)
- VMP1 (vacuole membrane protein 1)
- EEF1A1 (eukaryotic translation elongation factor 1 alpha 1)
- CPOX (coproporphyrinogen oxidase)
- SPATS2 (spermatogenesis associated serine rich 2)
- SRRM2 (serine/arginine repetitive matrix 2)
- PLEC (plectin)
- UBR4 (ubiquitin protein ligase E3 component n-recognin 4)
- NONO (non-POU domain containing octamer binding)
- NDUFV2 (NADH:ubiquinone oxidoreductase core subunit V2)
- DYNC1H1 (dynein cytoplasmic 1 heavy chain 1)
- RRM2 (ribonucleotide reductase regulatory subunit M2)
- GABARAPL1 (GABA type A receptor associated protein like 1)
- BIRC6 (baculoviral IAP repeat containing 6)
- ITGBL1 (integrin subunit beta like 1)
- SBNO1 (strawberry notch homolog 1)
- MED13L (mediator complex subunit 13L)
- ATP11A (ATPase phospholipid transporting 11A)
- YEATS2 (YEATS domain containing 2)
- FUS (FUS DNA/RNA binding protein)
- EGR1 (early growth response 1)
- EGLN1 (egl-9 family hypoxia inducible factor 1)
- CEP250 (centrosomal protein 250)
- USP9X (ubiquitin specific peptidase 9 X-linked)
- LOC112694756 (uncharaterized LOC112694756)
- HSPA8 (heat shock protein family A (Hsp70) member 8)
- UBA6 (ubiquitin like modifier activating enzyme 6)
- PNN (pinin, desmosome associated protein)
- NUP58 (nucleoporin 58)
- NFE2L1 (NFE2 like bZIP transcription factor 1)
- KDM4C (lysine demethylase 4C)
- PRRC2A (proline rich coiled-coil 2A)
- DCAF6 (DDB1 and CUL4 associated factor 6)
- KLC1 (kinesin light chain 1)
- MYH9 (myosin heavy chain 9)
- ARRDC3 (arrestin domain containing 3)
- MTHFD2 (methylenetetrahydrofolate dehydrogenase (NADP+ dependent) 2, methenyltetrahydrofolate cyclohydrolase)
- BNIP3L (BCL2 interacting protein 3 like)
- RAB6A (RAB6A, member RAS oncogene family)
- ATP2C1 (ATPase secretory pathway Ca2+ transporting 1)
- RBPJ (recombination signal binding protein for immunoglobulin kappa J region)
- YBX1 (Y-box binding protein 1)
- MACF1 (microtubule actin crosslinking factor 1)
- PREPL (prolyl endopeptidase like)
- ROBO1 (roundabout guidance receptor 1)
- CDK19 (cyclin dependent kinase 19)
- SESN2 (sestrin 2)
- KLHL24 (kelch like family member 24)
- P4HA1 (prolyl 4-hydroxylase subunit alpha 1)
- SETD5 (SET domain containing 5)
- PCM1 (pericentriolar material 1)
- MARS1 (methionyl-tRNA synthetase 1)
- H1-0 (H1.0 linker histone)
- CEP192 (centrosomal protein 192)
- CLDND1 (claudin domain containing 1)
- MTCL1 (microtubule crosslinking factor 1)
- FXR1 (FMR1 autosomal homolog 1)
- LEMD3 (LEM domain containing 3)
- DIP2B (DIP2 acetate--CoA ligase B (putative))
- DCTN1 (dynactin subunit 1)
- TMEM41B (transmembrane protein 41B)
- ERC1 (ELKS/RAB6-interacting/CAST family member 1)
- GIGYF2 (GRB10 interacting GYF protein 2)
- TBK1 (TANK binding kinase 1)
- HSPA4 (heat shock protein family A (Hsp70) member 4)
- HELZ (helicase with zinc finger)
- CALCOCO2 (calcium binding and coiled-coil domain 2)
- ELF2 (E74 like ETS transcription factor 2)
- DBN1 (drebrin 1)
- TFG (trafficking from ER to golgi regulator)
- RAD23B (RAD23 nucleotide excision repair protein B)
- NUMA1 (nuclear mitotic apparatus protein 1)
- KPNB1 (karyopherin subunit beta 1)

Decreased expression (100):
- SEMA3A (semaphorin 3A)
- NLGN1 (neuroligin 1)
- TMSB10 (thymosin beta 10)
- PDE4D (phosphodiesterase 4D)
- PCDH7 (protocadherin 7)
- CELF2 (CUGBP Elav-like family member 2)
- GAPDH (glyceraldehyde-3-phosphate dehydrogenase)
- STARD4 (StAR related lipid transfer domain containing 4)
- ZNF804A (zinc finger protein 804A)
- HSP90AA1 (heat shock protein 90 alpha family class A member 1)
- VIM (vimentin)
- HMGA2 (high mobility group AT-hook 2)
- SMC4 (structural maintenance of chromosomes 4)
- DPYD (dihydropyrimidine dehydrogenase)
- LRRTM4 (leucine rich repeat transmembrane neuronal 4)
- ERBB4 (erb-b2 receptor tyrosine kinase 4)
- CUBN (cubilin)
- AHNAK (AHNAK nucleoprotein)
- CCND1 (cyclin D1)
- BIRC3 (baculoviral IAP repeat containing 3)
- CDK6 (cyclin dependent kinase 6)
- SLC38A2 (solute carrier family 38 member 2)
- MYL12B (myosin light chain 12B)
- SEMA3C (semaphorin 3C)
- RPL35A (ribosomal protein L35a)
- SLC7A11 (solute carrier family 7 member 11)
- SMURF2 (SMAD specific E3 ubiquitin protein ligase 2)
- DLC1 (DLC1 Rho GTPase activating protein)
- RPS6 (ribosomal protein S6)
- DST (dystonin)
- TEAD1 (TEA domain transcription factor 1)
- FTL (ferritin light chain)
- NABP1 (nucleic acid binding protein 1)
- HMGA1 (high mobility group AT-hook 1)
- CLDN1 (claudin 1)
- MYPN (myopalladin)
- HSPA5 (heat shock protein family A (Hsp70) member 5)
- RPLP1 (ribosomal protein lateral stalk subunit P1)
- CMIP (c-Maf inducing protein)
- RASAL2 (RAS protein activator like 2)
- ROBO2 (roundabout guidance receptor 2)
- EDN1 (endothelin 1)
- CEP112 (centrosomal protein 112)
- CCDC88A (coiled-coil and HOOK domain protein 88A)
- NAP1L1 (nucleosome assembly protein 1 like 1)
- TPT1 (tumor protein, translationally-controlled 1)
- TBL1XR1 (TBL1X/Y related 1)
- TAS2R14 (taste 2 receptor member 14)
- ADGRG6 (adhesion G protein-coupled receptor G6)
- BRAF (B-Raf proto-oncogene, serine/threonine kinase)
- SYT1 (synaptotagmin 1)
- DDX5 (DEAD-box helicase 5)
- LRPPRC (leucine rich pentatricopeptide repeat containing)
- ZNF638 (zinc finger protein 638)
- CENPF (centromere protein F)
- RPS24 (ribosomal protein S24)
- ACTG1 (actin gamma 1)
- ANKRD12 (ankyrin repeat domain 12)
- ARL6IP1 (ARL6 interacting reticulophagy regulator 1)
- SOS1 (SOS Ras/Rac guanine nucleotide exchange factor 1)
- RPS27A (ribosomal protein S27a)
- CCSER1 (coiled-coil serine rich protein 1)
- NCEH1 (neutral cholesterol ester hydrolase 1)
- RIMS2 (regulating synaptic membrane exocytosis 2)
- CNRIP1 (cannabinoid receptor interacting protein 1)
- DHX36 (DEAH-box helicase 36)
- LOC102724023 (glutamine amidotransferase class 1 domain containing 3B)
- TBCA (tubulin folding cofactor A)
- ZSWIM6 (zinc finger SWIM-type containing 6)
- EIF5B (eukaryotic translation initiation factor 5B)
- RPS16 (ribosomal protein S16)
- PDGFC (platelet derived growth factor C)
- EDARADD (EDAR associated via death domain)
- ATP5F1B (ATP synthase F1 subunit beta)
- NEGR1 (neuronal growth regulator 1)
- ASPM (assembly factor for spindle microtubules)
- SCLT1 (sodium channel and clathrin linker 1)
- RANBP17 (RAN binding protein 17)
- EFNA5 (ephrin A5)
- MMP12 (matrix metallopeptidase 12)
- CENPE (centromere protein E)
- L3MBTL4 (L3MBTL histone methyl-lysine binding protein 4)
- ERBIN (erbb2 interacting protein)
- ECT2 (epithelial cell transforming 2)
- ANKS1B (ankyrin repeat and sterile alpha motif domain containing 1B)
- IFIH1 (interferon induced with helicase C domain 1)
- PHACTR4 (phosphatase and actin regulator 4)
- ARID2 (AT-rich interaction domain 2)
- HP1BP3 (heterochromatin protein 1 binding protein 3)
- LMO7 (LIM domain 7)
- GNAS (GNAS complex locus)
- LDHB (lactate dehydrogenase B)
- SETX (senataxin)
- KCNQ5 (potassium voltage-gated channel subfamily Q member 5)
- NFAT5 (nuclear factor of activated T cells 5)
- VDAC1 (voltage dependent anion channel 1)
- SRGAP1 (SLIT-ROBO Rho GTPase activating protein 1)
- NFE2L2 (NFE2 like bZIP transcription factor 2)
- RPL28 (ribosomal protein L28)
- RPL4 (ribosomal protein L4)

Gene set: Cyclosporin A_A-427
Cyclosporin A perturbation in A-427 cell line (Tahoe Therapeutics)
